Organism: Homo sapiens
Source: Enrichr library RNAseq Automatic GEO Signatures Human
Set type: genes differentially expressed between conditions of a GEO RNA-seq study

Up-regulated or higher (250):
ZBTB1 TRO COL4A3 TLR2 WASHC4 DPEP2 MYCBP2 CLCN3P1 ZNF816-ZNF321P MGST1 PIPOX MOSPD2 SPATA18 SPDYE18 GCSH TLR6 SYK ACSL5 ADH1C TMEM170B NCOA4 TRPC2 PCBP3 RASA1 SPART
ARRB1 RP11-497H16.5 BNIP3L CNTN6 VIT ACOX1 RASSF9 KCND3 ANKRD29 CH17-431G21.1 FAM13A STON1-GTF2A1L NDUFB5 RP11-529K1.3 ZNF470 GPR88 PKN2 RPS15A PARD3B MBP TMT1A HOXA3 NAV3 RP11-403I13.4 DIPK1A
PRKACB CD53 DMD LPIN2 UBR3 SAT2 RNASE4 SMIM35 RP11-157G21.2 IGFBP5 EGFR FBXW7 P2RY13 ATP11B CX3CR1 SOD3 ARHGAP26 PURA SEPSECS WBP1LP2 CREB5 DMXL1 LYN CLIP4 CMPK1
ZNF488 RCSD1 CCNG1 TPT1 EN2 PCDHGA5 MOB3C HIBCH RAB6B CD302 ACSL1 PTAR1 RGPD8 MTMR8 FAM76B MROH8 ALOX5 REV3L HOXA5 ASS1 TMEM132B FAM107B ARB2A ARHGEF4 SLC35A5
DNASE2B BANK1 AKAP7 CTD-2514C3.1 RP11-599B13.6 RCBTB2 CNTN3 NBEAL1 S100PBP IGIP RP11-293I14.2 ZNF518B ZNF154 FUT4 TBXAS1 AC084219.2 B4GALT6 DISC1 DPYD PZP2P RAB43P1 RAB39A RP11-9J18.1 SIAE SLC36A4
WSCD2 AC241377.1 RHEBP2 RAP1A PCDHGA4 PARP4 ZDHHC2 TBCEL KCNE1 AGXT METTL5 YAP1 LDHB ABCA5 CLCN4 RP5-1022E24.6 OSBPL11 GULP1 NUBPL CLDN23 SLC25A33 SH3BGRL2 WSCD1 DNAH9 CLEC12A
PCARE NTRK2 ITGAD NUDCD2 GPR162 RP3-403A15.5 PDGFC ACR THSD7B PLD1 ANG GPRASP1 GAS1 CREBL2 RP11-211G3.2 ATPAF1 FGF1 PTPN21 CD163L1 GNAL LIFR PPARA ALDH5A1 ZBTB16 RP11-196G11.1
PPM1L ADGRG2 PCGF5 NPC2 CCDC90B GOLGA8M POU2AF3 EIF4E3 SLC5A3 RGS6 CDC14B SMIM11B PCDHGA6 KLHL31 GPR82 AASS RP11-903H12.5 DNM1P47 MSRB3 PDZRN4 KLF15 ADA2 ALPK3 AFF2 EPB41L4B
FANCM PCDHGB3 TUB DIXDC1 SELENOP CCDC152 CASTOR3P STRADB NMRK1 TSHZ2 CMC4 GALNT8 GPA33 PDP2 GNAI1 AK3 CNTNAP3P2 PIKFYVE UBE2E3 CD180 TBC1D4 ADHFE1 JRKL PGD SLC9A6
NKAPL SNX2 CCDC141 RP11-176H8.1 SMURF2P1 PGM1 AK4 THAP12 IKBKGP1 GOLGA8H GSTM2 SEMA3D CREG1 CYBRD1 CPVL GPR155 GLRX CHURC1-FNTB SUCLA2 RNF145 NOTCH2 SAA4 RYR1 GCLC MAP3K5

Down-regulated or lower (250):
OVOL2, RP4-725G10.4, TRAPPC9, SLC52A2, MIDEAS, GSTO2, HSF1, EPN3, PRUNE1, IGSF9B, BOP1, SPTBN2, TDG, PRRT3, SAPCD2, SMIM11, BCAM, TTC39B, OSBPL6, BAHD1, HSPA1B, GPR37L1, MINDY1, BCL10, RAB3A,
CNOT3, BYSL, DNAJC1, PTGFRN, LRRC15, SPINDOC, PRCC, RUSC1, RIPK2, LRRC1, PPRC1, CDK2, GOLT1A, TYW2, WNT9A, CCSER1, BHLHE40, OLR1, NSMCE2, UBQLN4, ZNF827, LAGE3, DHX30, PPARD, BTG2,
IGSF9, KCTD13, S100A14, GLOD5, AL513523.2, THADA, ITPKC, HHAT, CLSTN3, TLL2, SMG7, RRP15, ZNF165, CENPS-CORT, AL513523.1, ING1, CBARP, BCOR, YDJC, LMX1B, RIT1, TSNARE1, SLC12A8, TBC1D10A, BNIPL,
KLK4, CIC, PPM1J, NPFFR1, TUFT1, SHB, KIF26B, CRABP2, LURAP1L, TRIM17, DOHH, SPATA2, PTGER1, ARHGAP39, CCDC24, SOX4, SMIM29, SNAP47, PDE7A, AL513122.1, ATG4D, RTKN, CSNK1E, SMAGP, ROR2,
TIPARP, CFAP206, SEMA3F, GTF2IRD1, ARTN, SYT14, IL11, ST8SIA6, ST6GALNAC5, GUSBP9, RTN4RL2, PPP5C, NRARP, GRHL2, ZFTRAF1, SPATA2L, EDC3, SPRED3, OSBP2, DAPK3, ORAI2, TSSC4, PAQR4, DNAAF5, RRP1,
MANF, AL161905.1, FOSL2, MLF1, CYB5R2, PFKP, SRCIN1, FOXO6, TGFB3, CATSPER3, EVPL, SOX9, TICAM1, TDRKH, PROM1, SMARCA4, PIK3R3, TRAF4, SF3B4, RND1, AC024592.12, TPD52L1, LNX1, LRRN2, PYCR3,
DHX37, RAET1E, FUS, UNC5B, TCF20, RAI1, LAPTM4B, GRAMD1A, RNF223, MIDN, ADAMTS4, TRPS1, FBXL19, LMNB2, CBX4, ID2, LRRC14, MAPKAPK2, TLNRD1, CRB3, MYRFL, RPS10-NUDT3, PTP4A3, PDE4B, OVOL1,
PPP1R16A, RAD18, TSPAN9, APOC2, KIAA1210, CLDN4, KDM5B, CCDC167, IER3, GP1BB, PTK2, BCL9, RAMACL, ZNF217, HSP90AB1, CNNM4, BCRP2, FAM193A, NAT10, SNRPF, RP11-468E2.1, LRFN3, TTLL13, ENAH, DTX3,
PRSS22, SAMD11, FOXP1, TGIF1, DUSP2, CDH2, HSPBP1, AMBRA1, SH3RF1, RNF139, PARD6B, EDN2, CACNB3, EPPK1, CBLC, MEF2D, TIFA, DNAAF3, DSP, IER2, MCM4, GJC3, RIPK4, CTD-2550O8.5, ZNF695,
CAPN14, CISH, ELF3, CRIP2, RHPN2, PCBP4, FAHD2CP, ERF, IRF2BP2, SYNE4, RHOB, DUSP8, TOP6BL, ACBD6, RHOV, FLAD1, CGN, SOWAHB, PIM3, SBNO2, CRACDL, CCL11, MYEF2, COL9A2, SEMA4C

Gene set: Patient Dcis-Idc Tandem Lesions GSE66301 1
Study: GSE66301
